Organism: Homo sapiens
Source: Harmonizome dataset Tahoe Therapeutics Tahoe 100M Perturbation Atlas
Set type: drug perturbation
Association: gene-drug perturbation associations by differential expression of gene following drug perturbation
Measurement: gene expression by RNA-seq

Increased expression (100):
AKAP12, TXNRD1, HSP90AB1, GRAMD1B, TFPI2, KTN1, TRIO, KPNA4, TPM3, PTPN12, ERRFI1, CSDE1, ITGB1, SMAD3, STAT1, PRKDC, SYNE2, ANO6, XPO1, EML4, ACTR2, RTN4, IMMP2L, IGF2BP3, PHLDA1,
MARCHF4, PABPC1, SENP6, CSGALNACT1, BIRC2, SRGAP1, BNIP3L, EIF2AK2, CD2AP, RAD51B, LATS2, PHF20, HSPD1, PGK1, NCKAP1, BZW1, STAT3, DOCK5, IGF1R, YWHAE, PTGES3, ANKRD17, VMP1, SMCHD1, MMP12,
SBNO1, SEMA3C, LRPPRC, ETS1, DSPP, STC1, CRIM1, MAP3K14, CHD4, ANP32E, AHNAK, TRIP12, ARHGAP5, SPRED2, DST, SYNCRIP, USP9X, CCND1, ADGRG6, RRM2, ATP11A, LUC7L2, THRAP3, HNRNPA2B1, SMURF2,
HNRNPU, EIF3A, VCL, RNF145, RAB10, ZFR, BICD1, IPO7, NUP153, EHBP1, WASF2, ATP13A3, TAGLN2, ANXA5, KDM3A, HIVEP2, PTPN1, ETNK1, NF1, ARB2A, CSNK1A1, CALM2, EIF4B, ARID2, KMT2A

Decreased expression (100):
- GAPDH (glyceraldehyde-3-phosphate dehydrogenase)
- TMSB10 (thymosin beta 10)
- VIM (vimentin)
- HSPA5 (heat shock protein family A (Hsp70) member 5)
- EGR1 (early growth response 1)
- RPLP1 (ribosomal protein lateral stalk subunit P1)
- RPL35A (ribosomal protein L35a)
- RPL23 (ribosomal protein L23)
- POLR2A (RNA polymerase II subunit A)
- RPS8 (ribosomal protein S8)
- HSP90B1 (heat shock protein 90 beta family member 1)
- RPL37A (ribosomal protein L37a)
- RPS27 (ribosomal protein S27)
- RPS19 (ribosomal protein S19)
- RPL26 (ribosomal protein L26)
- RPS3 (ribosomal protein S3)
- TPT1 (tumor protein, translationally-controlled 1)
- RPL31 (ribosomal protein L31)
- RPL34 (ribosomal protein L34)
- HLA-B (major histocompatibility complex, class I, B)
- RPS15 (ribosomal protein S15)
- KCNMA1 (potassium calcium-activated channel subfamily M alpha 1)
- MDGA2 (MAM domain containing glycosylphosphatidylinositol anchor 2)
- RPL8 (ribosomal protein L8)
- RPS29 (ribosomal protein S29)
- RPL12 (ribosomal protein L12)
- RPL28 (ribosomal protein L28)
- FTL (ferritin light chain)
- RPL5 (ribosomal protein L5)
- PFN1 (profilin 1)
- RPL36 (ribosomal protein L36)
- RPL19 (ribosomal protein L19)
- ATP1B3 (ATPase Na+/K+ transporting subunit beta 3)
- RPS17 (ribosomal protein S17)
- RPLP2 (ribosomal protein lateral stalk subunit P2)
- PRKCE (protein kinase C epsilon)
- RPL11 (ribosomal protein L11)
- SCD (stearoyl-CoA desaturase)
- RPS12 (ribosomal protein S12)
- RPS4X (ribosomal protein S4 X-linked)
- NACA (nascent polypeptide associated complex subunit alpha)
- RPL9 (ribosomal protein L9)
- RPS6 (ribosomal protein S6)
- RPL17-C18orf32 (RPL17-C18orf32 readthrough)
- RPS10 (ribosomal protein S10)
- RPL27 (ribosomal protein L27)
- AEBP2 (AE binding protein 2)
- RPS23 (ribosomal protein S23)
- RPL38 (ribosomal protein L38)
- RPL37 (ribosomal protein L37)
- RPS24 (ribosomal protein S24)
- RPL35 (ribosomal protein L35)
- PRELID2 (PRELI domain containing 2)
- AGAP1 (ArfGAP with GTPase domain, ankyrin repeat and PH domain 1)
- DDIT3 (DNA damage inducible transcript 3)
- YBX1 (Y-box binding protein 1)
- EIF1 (eukaryotic translation initiation factor 1)
- RPS13 (ribosomal protein S13)
- ACTG1 (actin gamma 1)
- SDK1 (sidekick cell adhesion molecule 1)
- PTMA (prothymosin alpha)
- RAB7A (RAB7A, member RAS oncogene family)
- WSB1 (WD repeat and SOCS box containing 1)
- SESN2 (sestrin 2)
- RPS21 (ribosomal protein S21)
- MT2A (metallothionein 2A)
- EEF2 (eukaryotic translation elongation factor 2)
- RPL32 (ribosomal protein L32)
- RPL7A (ribosomal protein L7a)
- ATF6 (activating transcription factor 6)
- SHANK2 (SH3 and multiple ankyrin repeat domains 2)
- PDIA3 (protein disulfide isomerase family A member 3)
- MAP1LC3B (microtubule associated protein 1 light chain 3 beta)
- NDRG1 (N-myc downstream regulated 1)
- TPM2 (tropomyosin 2)
- RPL18 (ribosomal protein L18)
- INTS6 (integrator complex subunit 6)
- COX7A2 (cytochrome c oxidase subunit 7A2)
- WDR45B (WD repeat domain 45B)
- KDM4B (lysine demethylase 4B)
- MRTFA (myocardin related transcription factor A)
- PDE8A (phosphodiesterase 8A)
- FLNA (filamin A)
- ITPR2 (inositol 1,4,5-trisphosphate receptor type 2)
- HYOU1 (hypoxia up-regulated 1)
- MEF2D (myocyte enhancer factor 2D)
- RPL30 (ribosomal protein L30)
- HERPUD1 (homocysteine inducible ER protein with ubiquitin like domain 1)
- WWOX (WW domain containing oxidoreductase)
- RPS14 (ribosomal protein S14)
- NEK10 (NIMA related kinase 10)
- CDH4 (cadherin 4)
- COPA (coat protein complex I subunit alpha)
- LAMTOR5 (late endosomal/lysosomal adaptor, MAPK and MTOR activator 5)
- DNAJC3 (DnaJ heat shock protein family (Hsp40) member C3)
- ATP5F1E (ATP synthase F1 subunit epsilon)
- ATP5MC2 (ATP synthase membrane subunit c locus 2)
- EEF1D (eukaryotic translation elongation factor 1 delta)
- FHIT (fragile histidine triad diadenosine triphosphatase)
- FUS (FUS DNA/RNA binding protein)

Gene list: Neratinib_NCI-H23
Neratinib perturbation in NCI-H23 cell line (Tahoe Therapeutics)
